Gene set: AC-67-ZF49_1uM
Species: Homo sapiens
Database: Harmonizome dataset NIBR DRUG-seq U2OS MoA Box Gene Expression Profiles
Description: Dose=1uM, Mirtazapine, 5-HT3 Antagonists;5-HT2A Antagonists;alpha2-Adrenoceptor Antagonists targeting HTR2A (Novartis, 4205)
Link: https://pubchem.ncbi.nlm.nih.gov/compound/4205
Set type: drug perturbation
Association: gene-drug perturbation associations by differential expression of gene following drug perturbation
Measurement: gene expression by RNA-seq

Increased expression (2):
- BLVRB (biliverdin reductase B)
- MVP (major vault protein)
